# ACOT9

Organism: Homo sapiens
Source: CM4AI KOLF21J CRISPRi Gene Perturbation Atlas, Harmonizome

Up-regulated genes (233):
ABCA9 ABCC11 ABCG5 ACER1 ACSM5 ACY3 ADGRE3 ADGRG1 AJM1 ALOX15B ALPK2 ANKRD62 APLN ARHGEF15 ASB9 ASCL5 ATP13A5 ATP6AP1 ATP6V0D2 AURKC BEND5 BHLHA15 BHLHE40 BHMT2 BIN2
BTK C1orf146 C21orf140 C4BPB C9orf85 CACNG3 CASTOR1 CCDC102B CCDC116 CCDC38 CCNG2 CCR3 CD226 CFAP107 CFAP206 CLDN2 CLDN5 CLEC9A CLPSL1 CNGA4 COL3A1 CORO6 CPHXL2 CTXN2 CYP2D6
CYP3A4 DDX55 DHCR7 DMBX1 DNAJC22 ENDOD1 ENPP6 ERICH6B ESAM EVI2A EVPL EXOC3L1 EZHIP FAM107A FAM90A12 FARSB FATE1 FGR GABRA1 GARIN1A GATA4 GCGR GDF10 GFY GJD4
GMNC GNG13 GNGT2 GOLGA8H GPC3 GPR151 GPR37L1 GRM6 GSTT2B GUCY2D H3C14 HBM HEATR9 HLA-DOB HLA-DPA1 HNRNPC HPX HSD17B1 HTR4 IBTK IDI2 IHO1 INVS ISL2 ISLR
ITM2A JAKMIP1 JAML KCNJ15 KCNJ9 KCTD18 KHDC3L KIF21A KLHL41 KRT78 KY LGR5 LRRC2 LRRC46 LYNX1 MAB21L3 MAGOHB MCHR2 MED18 MEIS1 MFF MFSD12 MISP MRPL14 MSMP
NDUFAF8 NOXO1 NPAS4 NPFFR1 NTRK1 NUBP2 OBSCN OR2A1 OR2AT4 OTP OVOL3 P2RX3 PARVG PCDH8 PCDHA5 PDXDC1 PDZD9 PDZRN4 PKD2L1 PLAAT2 PLCZ1 PLLP POU2AF1 POU3F2 PPBP
PPP1R27 PRR18 PRRC2B PRRT1B PSMA1 PXT1 RAB36 RAD51AP1 RAG2 RALBP1 RASA4 RERGL RGS4 RNF113B RNF148 RPS18 RSPO3 RSRC2 SAXO5 SCN5A SCNN1B SEL1L2 SGCZ SHBG SHE
SHISA3 SLC12A3 SLC17A3 SLC26A3 SLC49A3 SLC4A10 SNAPC5 SNX1 SOAT2 SOSTDC1 SPRR2F SSTR5 STING1 STMN4 STRADB SUMO2 SYTL3 TEKT2 TEX19 TGM1 TM4SF19 TMED10 TMEM151A TMEM185A TMEM229A
TMPRSS11F TMPRSS6 TMPRSS7 TNR TOE1 TOP2B TP53INP2 TRAF7 TRIM15 TUBA1B TUBA4B UBN1 UPP2 VAV1 VSTM2B WBP11 XKR3 ZC3H13 ZC3H14 ZFP69B ZFP92 ZNF208 ZNF264 ZNF396 ZNF491
ZNF556 ZNF638 ZNF750 ZNF843 ZNF853 ZNF865 ZNF98 ZNF99
